Organism: Homo sapiens
Source: Enrichr library LINCS L1000 Chem Pert
Set type: genes differentially expressed after treatment with a drug or compound
Resource: https://clue.io/

Up-regulated or higher (84):
- NPEPL1 (aminopeptidase like 1)
- ZFAND5 (zinc finger AN1-type containing 5)
- ATP6V0A1 (ATPase H+ transporting V0 subunit a1)
- CCDC91 (coiled-coil domain containing 91)
- WWC2 (WW and C2 domain containing 2)
- BCL6 (BCL6 transcription repressor)
- KRT4 (keratin 4)
- TP53AIP1 (tumor protein p53 regulated apoptosis inducing protein 1)
- IER3IP1 (immediate early response 3 interacting protein 1)
- IL22RA1 (interleukin 22 receptor subunit alpha 1)
- B9D2 (B9 domain containing 2)
- IDUA (alpha-L-iduronidase)
- AGRN (agrin)
- DNASE1L2 (deoxyribonuclease 1 like 2)
- NRSN2 (neurensin 2)
- AFF1 (ALF transcription elongation factor 1)
- IGFALS (insulin like growth factor binding protein acid labile subunit)
- WDR59 (WD repeat domain 59)
- IFI44L (interferon induced protein 44 like)
- RIPOR1 (RHO family interacting cell polarization regulator 1)
- CDH6 (cadherin 6)
- ALDH3A2 (aldehyde dehydrogenase 3 family member A2)
- GNA11 (G protein subunit alpha 11)
- CIB2 (calcium and integrin binding family member 2)
- NOX1 (NADPH oxidase 1)
- ADCY9 (adenylate cyclase 9)
- GTF2E2 (general transcription factor IIE subunit 2)
- KRT84 (keratin 84)
- RETSAT (retinol saturase)
- P2RY2 (purinergic receptor P2Y2)
- NPM1 (nucleophosmin 1)
- CD27 (CD27 molecule)
- BTF3P11 (basic transcription factor 3 pseudogene 11)
- RRN3 (RNA polymerase I transcription factor RRN3)
- KLK13 (kallikrein related peptidase 13)
- IGFBP1 (insulin like growth factor binding protein 1)
- REEP4 (receptor accessory protein 4)
- MTMR7 (myotubularin related protein 7)
- DLEC1 (DLEC1 cilia and flagella associated protein)
- ZWILCH (zwilch kinetochore protein)
- OR10J1 (olfactory receptor family 10 subfamily J member 1)
- NPAS1 (neuronal PAS domain protein 1)
- ULK2 (unc-51 like autophagy activating kinase 2)
- ATP2A3 (ATPase sarcoplasmic/endoplasmic reticulum Ca2+ transporting 3)
- MRPL24 (mitochondrial ribosomal protein L24)
- HUNK (hormonally up-regulated Neu-associated kinase)
- ATXN10 (ataxin 10)
- RPA1 (replication protein A1)
- DPT (dermatopontin)
- IL27RA (interleukin 27 receptor subunit alpha)
- PTPN13 (protein tyrosine phosphatase non-receptor type 13)
- NPR2 (natriuretic peptide receptor 2)
- LDB1 (LIM domain binding 1)
- ITGB6 (integrin subunit beta 6)
- GOLGA1 (golgin A1)
- NR4A3 (nuclear receptor subfamily 4 group A member 3)
- HUS1 (HUS1 checkpoint clamp component)
- NRTN (neurturin)
- PHC1 (polyhomeotic homolog 1)
- YRDC (yrdC N6-threonylcarbamoyltransferase domain containing)
- KERA (keratocan)
- ATP6V1F (ATPase H+ transporting V1 subunit F)
- DCAF11 (DDB1 and CUL4 associated factor 11)
- PATZ1 (POZ/BTB and AT hook containing zinc finger 1)
- LILRB3 (leukocyte immunoglobulin like receptor B3)
- CNOT8 (CCR4-NOT transcription complex subunit 8)
- PRDM5 (PR/SET domain 5)
- ST8SIA3 (ST8 alpha-N-acetyl-neuraminide alpha-2,8-sialyltransferase 3)
- IGSF3 (immunoglobulin superfamily member 3)
- CPSF7 (cleavage and polyadenylation specific factor 7)
- LPCAT4 (lysophosphatidylcholine acyltransferase 4)
- DECR2 (2,4-dienoyl-CoA reductase 2)
- IL15 (interleukin 15)
- IDH3A (isocitrate dehydrogenase (NAD(+)) 3 catalytic subunit alpha)
- HAX1 (HCLS1 associated protein X-1)
- AHCYL2 (adenosylhomocysteinase like 2)
- IQCH (IQ motif containing H)
- TG (thyroglobulin)
- KARS1 (lysyl-tRNA synthetase 1)
- HTR3A (5-hydroxytryptamine receptor 3A)
- ITPR1 (inositol 1,4,5-trisphosphate receptor type 1)
- PTMA (prothymosin alpha)
- RREB1 (ras responsive element binding protein 1)
- CAPN9 (calpain 9)

Down-regulated or lower (84):
AASS, ABCA5, ABCA6, ABCF1, ADAM23, ADCY2, ADH5, ADM, ALX3, AMACR, AMDHD2, ANGPTL2, APOBR, ARHGAP25, ARHGAP28, ATXN7L1, BCR, BHLHE40, BSPRY, C2, CARMIL1, CASKIN2, CASP10, CCHCR1, CCN2,
CDHR1, CDV3, CFAP410, CGGBP1, CNOT4, CROCC, CTF1, CTRL, CUL4B, CYLD, CYP27B1, DAXX, DCLK2, DDR1, DMAC2L, DNAH3, DNAI2, DNAL4, EEF1D, ELAC1, EPB41L2, ERAP1, FCER1G, FFAR2, FKBP4,
FLAD1, FOXG1, GABRA4, GADD45A, GAPDH, GJB1, GRB10, HS3ST1, HSF1, HSPH1, IGHM, IKBKB, INPP1, IPO13, IQGAP1, ITGB3BP, JADE2, KLHL21, LPGAT1, MAP2K5, MELK, MTERF3, MVB12B, NNT, NREP,
POP4, PPP1R17, PSMG1, SCP2, SESN1, SH3BP5, TMCO1, TP53BP1, ZNF586

Gene set: CPC014 A375 6H-p8624-10.0
